# LJP006 A549 24H-withaferin-a-10

Organism: Homo sapiens
Source: Enrichr library LINCS L1000 Chem Pert
Set type: genes differentially expressed after treatment with a drug or compound
Resource: https://clue.io/

Up-regulated or higher (75):
ANXA6, ARL4A, ATF3, ATF5, BEX3, BST2, CAV1, CAVIN1, CCL2, CCL5, CCL8, CCN1, CD70, CDK5R1, CITED2, COL2A1, CRABP1, CXCL13, CXCL2, CXCR4, DLK1, DLX2, DUSP2, DUSP5, EFEMP1,
FOLR1, FOS, FOSB, FOSL1, GADD45B, GATA2, GATA3, GNAS, HERC5, HLA-DPA1, HLA-DQA1, IFIT2, IFITM1, IKBKE, IL27RA, ISG15, KCTD5, KLF4, KRT18, KRT19, LMO4, MAGEA3, MAGEA6, MICAL2, MT1E,
MT1F, MT1G, MT1H, MT1HL1, MT1X, MT2A, MYBL2, NFKBIB, OASL, PDE4A, PHLDA1, PHLDA2, PIP, PLK2, PPIF, RBP1, RELB, SCGB2A2, SERPINE1, SF3A2, SFN, TM4SF1, TPSAB1, TPSB2, TSPAN4

Down-regulated or lower (96):
WASHC4 MME EDEM1 OSBPL8 SLC39A6 N4BP2L2 MAN1A1 PTGS2 VPS13C FZD6 CEP350 ATP2B4 CYFIP2 SLC4A4 PCLAF ST3GAL5 ATP2B1 AKR1C3 PROS1 CPNE3 TMEM168 SLC16A4 RARRES1 ACSL1 KLHL9
SEC23A ALCAM DLD NDRG1 REV3L EMX2 ROCK1 AHR TOM1L1 PLCB1 GALNT1 CLIC4 HSPA13 FBN2 TBC1D9 KRAS UBE2J1 KCNJ15 ADAM10 ZBTB18 LIPA LYPLA1 DEPP1 IARS2 FLRT3
SCD AGPAT5 FKBP14 CENPF IGFBP5 CUL5 LPGAT1 BNIP3L BLTP1 SKAP2 MMUT CYP4F3 TMEM47 ACSL3 NRIP1 PLS1 ASPM AKR1C2 MTUS1 PDLIM5 AKR1C1 GSAP ABHD2 SEL1L CD46
ARID4B SELENOP NEK7 LMAN1 CPD ZKSCAN1 CDK19 NAMPT TSPAN6 GBE1 CRIP1 PSD3 S100P BPHL GCLC SLK NR3C1 LYZ APOC1 PDS5A RNASE4
